Gene set: pyridoxine-2751
Species: Homo sapiens
Database: Harmonizome dataset CMAP Signatures of Differentially Expressed Genes for Small Molecules
Set type: small molecule perturbation
Association: gene-small molecule associations by differential expression of gene following small molecule perturbation
Measurement: gene expression by microarray

Increased expression (100):
- AAK1 (AP2 associated kinase 1)
- ACSBG1 (acyl-CoA synthetase bubblegum family member 1)
- ADAMTS12 (ADAM metallopeptidase with thrombospondin type 1 motif 12)
- AKAP8L (A-kinase anchoring protein 8 like)
- ALOX5 (arachidonate 5-lipoxygenase)
- AP1S1 (adaptor related protein complex 1 subunit sigma 1)
- ATP7A (ATPase copper transporting alpha)
- BBS9 (Bardet-Biedl syndrome 9)
- C22orf46P (chromosome 22 open reading frame 46, pseudogene)
- CASP2 (caspase 2)
- CDON (cell adhesion associated, oncogene regulated)
- CHRNB3 (cholinergic receptor nicotinic beta 3 subunit)
- CNTN1 (contactin 1)
- CPLANE2 (ciliogenesis and planar polarity effector complex subunit 2)
- CRIP1 (cysteine rich protein 1)
- CRY2 (cryptochrome circadian regulator 2)
- CTSZ (cathepsin Z)
- CYP2A6 (cytochrome P450 family 2 subfamily A member 6)
- DDX28 (DEAD-box helicase 28)
- DENND5B (DENN domain containing 5B)
- FADS2 (fatty acid desaturase 2)
- FBXL7 (F-box and leucine rich repeat protein 7)
- FBXO2 (F-box protein 2)
- FBXO41 (F-box protein 41)
- FZR1 (fizzy and cell division cycle 20 related 1)
- G3BP1 (G3BP stress granule assembly factor 1)
- GABRR2 (gamma-aminobutyric acid type A receptor subunit rho2)
- GAMT (guanidinoacetate N-methyltransferase)
- GCNT1 (glucosaminyl (N-acetyl) transferase 1)
- GGT1 (gamma-glutamyltransferase 1)
- GPM6A (glycoprotein M6A)
- GREB1L (GREB1 like retinoic acid receptor coactivator)
- GRM1 (glutamate metabotropic receptor 1)
- GSK3A (glycogen synthase kinase 3 alpha)
- H1-3 (H1.3 linker histone, cluster member)
- H2AC18 (H2A clustered histone 18)
- HFE (homeostatic iron regulator)
- HIPK2 (homeodomain interacting protein kinase 2)
- HLA-C (major histocompatibility complex, class I, C)
- IFIT5 (interferon induced protein with tetratricopeptide repeats 5)
- IL10RA (interleukin 10 receptor subunit alpha)
- IL2RG (interleukin 2 receptor subunit gamma)
- INHBE (inhibin subunit beta E)
- INKA2 (inka box actin regulator 2)
- INO80D (INO80 complex subunit D)
- IQCK (IQ motif containing K)
- ITGB3 (integrin subunit beta 3)
- KIAA0319L (KIAA0319 like)
- LTBP4 (latent transforming growth factor beta binding protein 4)
- MAP2K5 (mitogen-activated protein kinase kinase 5)
- MAP4 (microtubule associated protein 4)
- MEAK7 (MTOR associated protein MEAK7)
- MEF2D (myocyte enhancer factor 2D)
- MON2 (MON2 regulator of endosome-to-Golgi trafficking)
- NOL4 (nucleolar protein 4)
- PCDHB12 (protocadherin beta 12)
- PCSK6 (proprotein convertase subtilisin/kexin type 6)
- PLA2G2A (phospholipase A2 group IIA)
- PPFIA3 (PPFI scaffold protein A3)
- PRF1 (perforin 1)
- PRKCE (protein kinase C epsilon)
- PXN (paxillin)
- RCN3 (reticulocalbin 3)
- RGS10 (regulator of G protein signaling 10)
- RGS2 (regulator of G protein signaling 2)
- RSPH14 (radial spoke head 14 homolog)
- SH2B1 (SH2B adaptor protein 1)
- SH2D3A (SH2 domain containing 3A)
- SH3GL3 (SH3 domain containing GRB2 like 3, endophilin A3)
- SH3PXD2A (SH3 and PX domains 2A)
- SIX2 (SIX homeobox 2)
- SLC10A1 (solute carrier family 10 member 1)
- SLC12A6 (solute carrier family 12 member 6)
- SLC2A1 (solute carrier family 2 member 1)
- SLCO3A1 (solute carrier organic anion transporter family member 3A1)
- SPAG8 (sperm associated antigen 8)
- SPTLC2 (serine palmitoyltransferase long chain base subunit 2)
- ST6GAL1 (ST6 beta-galactoside alpha-2,6-sialyltransferase 1)
- STARD3 (StAR related lipid transfer domain containing 3)
- STUM (stum, mechanosensory transduction mediator homolog)
- SYN3 (synapsin III)
- SYNJ2 (synaptojanin 2)
- TAOK2 (TAO kinase 2)
- TBXA2R (thromboxane A2 receptor)
- TCF3 (transcription factor 3)
- TFPI (tissue factor pathway inhibitor)
- TM4SF1 (transmembrane 4 L six family member 1)
- TMEM53 (transmembrane protein 53)
- TNFRSF14 (TNF receptor superfamily member 14)
- TNS2 (tensin 2)
- TPMT (thiopurine S-methyltransferase)
- VDR (vitamin D receptor)
- VN1R1 (vomeronasal 1 receptor 1)
- WNT16 (Wnt family member 16)
- XDH (xanthine dehydrogenase)
- ZDHHC14 (zDHHC palmitoyltransferase 14)
- ZER1 (zyg-11 related cell cycle regulator)
- ZFAND5 (zinc finger AN1-type containing 5)
- ZNF230 (zinc finger protein 230)
- ZNF304 (zinc finger protein 304)

Decreased expression (99):
B3GNT1, DPF2, RNF43, SYT17, LHX6, B3GNT2, CCDC92, TMUB2, GNPDA1, GPATCH3, SETD1A, MTERF1, TSPYL2, ACSF2, SSBP3, INF2, PIM1, HSD17B1, TRABD, RHBDF2, GALNT14, MYBBP1A, GID4, ATG16L1, CHST12,
MRPL44, CHKB, AMDHD2, EPB41L5, PTPN9, SERPINF1, MBOAT2, PARD6A, MTERF4, NIPAL2, MCRS1, MRM1, ZNF324, SIRAL2, MED9, SLC4A8, PCDHB8, ITPKB, SLC35F6, CYP27B1, GPR143, MED15, STBD1, SIX1, MUL1,
EYA2, IL17RA, CDK5, ZNF862, XRCC1, LRP3, DNAAF2, SLC12A9, SCN1B, GNL3LP1, SMAD7, H1-0, CBX7, PHGDH, RPAP2, FGD1, SLC46A3, IL22, VGF, CEBPA, GLS2, PLCXD1, STRN, POLR3D, PLEKHO2,
EFNA4, PLEKHM2, MINDY3, MNX1, ADM, F8, CCNO, H2AC16, KDM7A, PLD2, RAB8B, DGCR11, SNAPC2, NECTIN2, ERN2, MTCP1, SCMH1, QTRT1, SHARPIN, NCALD, ZNF282, EFNA3, PCDHA9, WDR13
